Silenced gene: C11orf58
Species: Homo sapiens
Database: CM4AI KOLF21J CRISPRi Gene Perturbation Atlas, Harmonizome

Up-regulated genes (245):
MAGEC3, ATP1B3, CIMIP4, CRYBG1, MAPK13, PCDHGB5, TDRD3, TBC1D3L, ARHGEF15, SRSF1, KLHL33, GDPD4, INSM1, C11orf87, NPIPA8, PPIL3, NRGN, H3C13, CCDC83, CASQ1, OR52B2, CNTN6, PRKAA2, F2RL2, MOV10L1,
GALNT15, SLC10A5, ZNF436, MSRB2, BTNL3, PCDHB8, BMAL1, CNTF, GNG3, LMAN2, CCNB3, TBX1, CPA2, CDKN2B, SULT1A4, KNCN, ANKRD55, BATF, PEAR1, PARVA, PLIN4, POTEF, INSRR, LSM4, DNAAF1,
AGO2, TYR, GPR52, PRSS55, HEPN1, FLG2, THOC3, NXPE2, CFAP221, CALHM3, ADRB1, KCTD11, ZNF80, CFAP74, TACSTD2, DMP1, MYBPC1, NUTM2F, PRF1, OR5B2, ANKRD22, FAM177A1, LLGL2, RSPRY1, PARM1,
DSG1, GJB5, HTD2, BCL11A, RP2, FAM193B, OR1R1, CC2D2B, CHRNB2, C3AR1, LANCL1, BCO1, CCR3, CCDC171, GCSAM, MRM3, GPR75, TUBAL3, GTF2F1, F2, KCND3, MSANTD5, TRIM55, EDRF1, CFAP70,
IL4I1, SLC22A7, RHEB, KLK3, PYHIN1, ALOX15B, CD8A, GBP2, KCTD20, AHRR, XRCC1, TCP11, GLIS2, PAIP1, CD209, GPR35, SLC51A, CSAG3, DEGS1, MDFIC2, NANOS3, HINT2, CCDC166, MTARC1, NFKB1,
NFILZ, GRXCR1, PAX7, OR52K1, TBC1D3I, ISLR, NANOS2, COX8C, ST18, POU3F3, SMCO1, SMIM17, RNF145, STING1, CELF3, ERICH1, PKD2L1, ACKR4, OPN5, OR2AJ1, RAD23A, GRB2, CLDN22, DBN1, LGALS9C,
PGLYRP2, IL5, TMEM250, GAS2L2, IL16, PRSS54, RNASEH2A, C1QTNF4, PRSS33, FBXW9, SHE, SAP30, KCNH3, CKMT1B, TAS2R9, GSG1L2, C3orf85, KLHL5, GCNT3, SYT15, PLCH2, FOXL1, FMO2, GDPD1, LOC124906892,
ANGPTL3, ADTRP, HIGD2B, RFX1, GJC2, GCGR, CPA5, MAMDC4, DYNLT1, SLX1A, OASL, HPSE2, HIPK4, OR1F1, ALDH2, TCIM, TRIM62, TNFRSF19, ACTR1B, RHO, OR1I1, ACAP1, VTCN1, OPTC, SLC6A17,
FFAR4, EFCAB6, APOBEC4, TMT1A, PATE3, S100Z, SUPT7L, ATOH1, ASCL1, RGS13, CLDN16, TMEM121, OR56A4, FABP9, CEACAM8, GOLGA8O, TSSK4, CD36, TMPRSS11F, CLEC2A, KRT80, APOBEC3H, HTRA3, SDR9C7, CXCL5,
DEFB109B, TAF9B, FETUB, INTS11, MROH2A, TBP, RAG2, UBE2NL, SP7, KAT7, KCNA7, LDOC1, SLC36A4, TBL2, TSPAN8, TECRL, GALNT5, LAMP3, UNC93A, CEACAM21
